BRD-K52850071_JAK3 Inhibitor II_PC3_6.0_h_10.0_um
Homo sapiens, Harmonizome dataset LINCS L1000 CMAP Signatures of Differentially Expressed Genes for Small Molecules

Set type: small molecule perturbation
Association: gene-small molecule associations by differential expression of gene following small molecule perturbation
Measurement: gene expression by L1000 assay

Increased expression (42):
SOX11, CD40, CPE, 1060P11.3, GRB7, PRUNE2, TRIM2, WLS, TRIB3, LOC100505650, CBS, NUPR1, ARNT2, SPRY1, MUC16, GSDMB, CAP2, KLK5, NXN, S100A8, PLEKHM1, NIBAN1, PLCB1, A2M, GSDME,
RNASE6, UCP2, ASNS, SLC38A2, CHAC1, STC2, SARS1, PCK2, ARG2, HNMT, ITM2C, DDIT4, SHMT2, MDK, CCL4, PSAT1, SLC7A5

Decreased expression (21):
- ALDH1A3 (aldehyde dehydrogenase 1 family member A3)
- BASP1 (brain abundant membrane attached signal protein 1)
- CDCA4 (cell division cycle associated 4)
- CXCL8 (C-X-C motif chemokine ligand 8)
- CYP1B1 (cytochrome P450 family 1 subfamily B member 1)
- EIF5A (eukaryotic translation initiation factor 5A)
- FKBP5 (FKBP prolyl isomerase 5)
- GOLGA8A (golgin A8 family member A)
- HSPA1A (heat shock protein family A (Hsp70) member 1A)
- IL6ST (interleukin 6 cytokine family signal transducer)
- IRS2 (insulin receptor substrate 2)
- NFIB (nuclear factor I B)
- NOLC1 (nucleolar and coiled-body phosphoprotein 1)
- PTX3 (pentraxin 3)
- SERTAD2 (SERTA domain containing 2)
- SPOCK1 (SPARC (osteonectin), cwcv and kazal like domains proteoglycan 1)
- TENT5A (terminal nucleotidyltransferase 5A)
- TGFBR2 (transforming growth factor beta receptor 2)
- THBS1 (thrombospondin 1)
- UTP14A (UTP14A small subunit processome component)
- VCAN (versican)
